Gene set: quinisocaine-2807
Species: Homo sapiens
Database: Harmonizome dataset CMAP Signatures of Differentially Expressed Genes for Small Molecules
Set type: small molecule perturbation
Association: gene-small molecule associations by differential expression of gene following small molecule perturbation
Measurement: gene expression by microarray

Increased expression (99):
- AKR1C1 (aldo-keto reductase family 1 member C1)
- ANKRD2 (ankyrin repeat domain 2)
- APOBEC1 (apolipoprotein B mRNA editing enzyme catalytic subunit 1)
- ARC (activity regulated cytoskeleton associated protein)
- ARHGDIB (Rho GDP dissociation inhibitor beta)
- ATF3 (activating transcription factor 3)
- ATXN7L1 (ataxin 7 like 1)
- BAAT (bile acid-CoA:amino acid N-acyltransferase)
- BCL2L10 (BCL2 like 10)
- BIRC7 (baculoviral IAP repeat containing 7)
- CABIN1 (calcineurin binding protein 1)
- CARD14 (caspase recruitment domain family member 14)
- CAVIN1 (caveolae associated protein 1)
- CCDC57 (coiled-coil domain containing 57)
- CD160 (CD160 molecule)
- CD48 (CD48 molecule)
- CD82 (CD82 molecule)
- CD83 (CD83 molecule)
- CGA (glycoprotein hormones, alpha polypeptide)
- CLTA (clathrin light chain A)
- CPLANE2 (ciliogenesis and planar polarity effector complex subunit 2)
- CTSE (cathepsin E)
- CYLC1 (cylicin 1)
- DAZL (deleted in azoospermia like)
- DDIT3 (DNA damage inducible transcript 3)
- DNASE1L3 (deoxyribonuclease 1L3)
- DNASE2B (deoxyribonuclease 2 beta)
- DST (dystonin)
- DUSP10 (dual specificity phosphatase 10)
- EDIL3 (EGF like and discoidin domains 3)
- EGR1 (early growth response 1)
- ESR1 (estrogen receptor 1)
- ETV5 (ETS variant transcription factor 5)
- F13A1 (coagulation factor XIII A chain)
- FLJ22184
- FOSL1 (FOS like 1, AP-1 transcription factor subunit)
- FST (follistatin)
- GAB1 (GRB2 associated binding protein 1)
- GLB1L (galactosidase beta 1 like)
- GPRIN2 (G protein regulated inducer of neurite outgrowth 2)
- H2BC11 (H2B clustered histone 11)
- H2BC17 (H2B clustered histone 17)
- HBEGF (heparin binding EGF like growth factor)
- HFE (homeostatic iron regulator)
- HMOX1 (heme oxygenase 1)
- HOXC4 (homeobox C4)
- ICAM1 (intercellular adhesion molecule 1)
- ICOSLG (inducible T cell costimulator ligand)
- IFIT1 (interferon induced protein with tetratricopeptide repeats 1)
- IGFBP5 (insulin like growth factor binding protein 5)
- IGHG1 (immunoglobulin heavy constant gamma 1 (G1m marker))
- IL23A (interleukin 23 subunit alpha)
- INHBE (inhibin subunit beta E)
- KCNS1 (potassium voltage-gated channel modifier subfamily S member 1)
- KCTD17 (potassium channel tetramerization domain containing 17)
- LEPR (leptin receptor)
- LTB (lymphotoxin beta)
- LTBP2 (latent transforming growth factor beta binding protein 2)
- MAFF (MAF bZIP transcription factor F)
- MAP1B (microtubule associated protein 1B)
- MED16 (mediator complex subunit 16)
- MXD4 (MAX dimerization protein 4)
- MYH14 (myosin heavy chain 14)
- MYL11 (myosin light chain 11)
- N4BP2L1 (NEDD4 binding protein 2 like 1)
- NOS1AP (nitric oxide synthase 1 adaptor protein)
- NPY2R (neuropeptide Y receptor Y2)
- PACS1 (phosphofurin acidic cluster sorting protein 1)
- PAX5 (paired box 5)
- POU5F1B (POU class 5 homeobox 1B)
- PRKCQ (protein kinase C theta)
- RAB3B (RAB3B, member RAS oncogene family)
- RAB6B (RAB6B, member RAS oncogene family)
- RAD54L2 (RAD54 like 2)
- RPL37A (ribosomal protein L37a)
- SAPCD1 (suppressor APC domain containing 1)
- SARDH (sarcosine dehydrogenase)
- SLC43A3 (solute carrier family 43 member 3)
- SLC48A1 (solute carrier family 48 member 1)
- SLC7A11 (solute carrier family 7 member 11)
- SLC7A9 (solute carrier family 7 member 9)
- SOX15 (SRY-box transcription factor 15)
- SPTA1 (spectrin alpha, erythrocytic 1)
- ST7L (suppression of tumorigenicity 7 like)
- STX2 (syntaxin 2)
- TASL (TLR adaptor interacting with endolysosomal SLC15A4)
- TBCD (tubulin folding cofactor D)
- TBX10 (T-box transcription factor 10)
- TCF25 (TCF25 ribosome quality control complex subunit)
- TENM1 (teneurin transmembrane protein 1)
- TNFAIP3 (TNF alpha induced protein 3)
- UCN (urocortin)
- UPF3A (UPF3A regulator of nonsense mediated mRNA decay)
- VAC14 (VAC14 component of PIKFYVE complex)
- WAS (WASP actin nucleation promoting factor)
- WDR62 (WD repeat domain 62)
- ZFP36L2 (ZFP36 like 2 zinc finger CCCH-type)
- ZNF37BP (zinc finger protein 37B, pseudogene)
- ZNF518A (zinc finger protein 518A)

Decreased expression (98):
ITGA5, POLE, MLYCD, COL4A5, NRGN, GAMT, CRY2, C5AR2, SLC35C1, KYAT1, NIPAL2, BAG4, ZNF10, SYT17, MYL12A, VWA1, CYP2J2, TRMT13, RNASEL, PTK6, KLF3, SMPD2, MINDY3, SGK1, EMSY,
DEAF1, MAGEF1, CLSTN2, PLEKHA6, DRC9, BCORL1, ASAP1-IT1, FAM30A, NHLRC2, ZBTB6, ACTR8, SOBP, RTL8A, RAB30, ALKBH1, RPIA, TRAIP, GLS2, CA2, HDHD5, SPIDR, ZNF23, ZW10, DENND1B, MGRN1,
ZMYM1, SP1, CCDC15, ENTPD7, ETAA1, GRWD1, EFHD2, XK, PPM1G, KPTN, SLC67A1, ZCWPW1, BCL7C, ERMAP, MSMB, TCTN1, BLOC1S1, PLD3, WDR3, GAN, ZBTB3, NUBPL, CDK3, SHARPIN, DNAJA2,
ATAD3A, SCRIB, MBOAT2, H2AC13, PNPLA6, ASPHD1, LIN7A, KCTD20, ALKBH4, DYNC2I1, MTG1, RPL23AP32, GID4, MGC12488, PIGZ, MBNL3, SLC25A23, SCAI, CDK5RAP2, MTCP1, PTDSS2, TRAPPC14, SEMA4D
